Organism: Homo sapiens
Source: Enrichr library LINCS L1000 Chem Pert
Set type: genes differentially expressed after treatment with a drug or compound
Resource: https://clue.io/

Up-regulated or higher (178):
CCK, NEAT1, ADIRF, SIK1, HMGCS1, MAPT, IFI44L, HMOX1, EIF5A, H1-2, TCIM, OGA, GADD45B, ASS1, JUND, DSE, H4C8, DUSP5, GPX3, MICA, UCHL1, DMTF1, CTH, KIAA0485, RAB11FIP1,
NSDHL, OLFM1, SQLE, CYP51A1, SC5D, MEF2C, TMEM135, SCGB2A2, ZNF185, FOLR1, ADH1B, IDI1, GSTA4, CHMP1B, LGR4, FADS3, PSAP, SHC1, NR4A1, JUNB, SQSTM1, PEG10, FBLN5, HSPB8, PBXIP1,
TSPAN13, INSIG1, IER2, F3, ODC1, ZNF331, CCN1, RGS2, FDPS, CDKN1A, DHCR24, CETN2, RRAD, RBP1, TCF4, ERG28, CCNG2, DRC9, ANOS1, LTBP1, TRIM36, IFT27, COBL, ITM2A, NR4A2,
HOOK2, WIPI1, TBX3, DNAJB1, LGMN, HSPA1A, EZR, VWA5A, FDFT1, MIR22HG, LDLR, BLVRB, SFN, CRISPLD2, CREM, LMO3, IDS, STAT1, SH3GLB2, COL21A1, SRSF11, SPINK2, CDKN1C, NOSIP, ACBD3,
ISG15, EDNRA, CYB5R1, CLU, CYB5A, CFD, CARMIL1, POR, NHERF1, MSMO1, ABCF3, SCD, IFIT1, AHNAK2, PIK3R4, ZFAND6, TAX1BP1, ARHGAP29, NPC2, MMP1, PCSK5, DHCR7, AKR1B10, CD55, ALDOC,
MYLK, IFI6, FOSB, NFIL3, HERC5, RMC1, JAG1, TCTA, H2AC6, HDAC6, ASMTL, FADS1, MAN1A1, MAN2B1, ENPP1, DUSP1, AQP1, NDUFB7, ENPP4, DNAJB9, H2BC12, RBKS, TM7SF2, SERPINB1, ZFP36,
NUPR1, SERPINB9, ALDOA, ME1, GOLGB1, CAV2, NPC1, CD24, PLA2G15, SLPI, RHOV, SCG2, PRDX2, CITED2, OSR2, SUSD4, LGALS3, ATF3, PPL, DIRAS3, LBH, NEBL, GOLGA8B, ABLIM1, FDXR,
PSENEN, PMAIP1, MGST3

Down-regulated or lower (132):
- ADORA2B (adenosine A2b receptor)
- MPRIP (myosin phosphatase Rho interacting protein)
- SORBS3 (sorbin and SH3 domain containing 3)
- WSB2 (WD repeat and SOCS box containing 2)
- APOD (apolipoprotein D)
- PSD3 (pleckstrin and Sec7 domain containing 3)
- KIF20A (kinesin family member 20A)
- NDC80 (NDC80 kinetochore complex component)
- TLR4 (toll like receptor 4)
- HSD17B11 (hydroxysteroid 17-beta dehydrogenase 11)
- SMAGP (small cell adhesion glycoprotein)
- RAN (RAN, member RAS oncogene family)
- IPO13 (importin 13)
- NRN1 (neuritin 1)
- TNS3 (tensin 3)
- GRWD1 (glutamate rich WD repeat containing 1)
- LEPR (leptin receptor)
- NETO2 (neuropilin and tolloid like 2)
- PLAT (plasminogen activator, tissue type)
- POLE2 (DNA polymerase epsilon 2, accessory subunit)
- CCND1 (cyclin D1)
- HMGA2 (high mobility group AT-hook 2)
- TYMS (thymidylate synthetase)
- SPRY2 (sprouty RTK signaling antagonist 2)
- TOP2A (DNA topoisomerase II alpha)
- TLCD3A (TLC domain containing 3A)
- TPX2 (TPX2 microtubule nucleation factor)
- FXYD5 (FXYD domain containing ion transport regulator 5)
- RRM2 (ribonucleotide reductase regulatory subunit M2)
- SPINK1 (serine peptidase inhibitor Kazal type 1)
- SLC16A1 (solute carrier family 16 member 1)
- BCHE (butyrylcholinesterase)
- COL4A2 (collagen type IV alpha 2 chain)
- ITGA4 (integrin subunit alpha 4)
- FOSL1 (FOS like 1, AP-1 transcription factor subunit)
- PCLAF (PCNA clamp associated factor)
- IGFBP7 (insulin like growth factor binding protein 7)
- KIF11 (kinesin family member 11)
- PLK1 (polo like kinase 1)
- LDHB (lactate dehydrogenase B)
- ZEB1 (zinc finger E-box binding homeobox 1)
- TP53 (tumor protein p53)
- H2AZ1 (H2A.Z variant histone 1)
- HSPA8 (heat shock protein family A (Hsp70) member 8)
- DCK (deoxycytidine kinase)
- RBPMS (RNA binding protein, mRNA processing factor)
- LAPTM4B (lysosomal protein transmembrane 4 beta)
- NSMAF (neutral sphingomyelinase activation associated factor)
- CCNB2 (cyclin B2)
- BIRC5 (baculoviral IAP repeat containing 5)
- MLLT11 (MLLT11 transcription factor 7 cofactor)
- JCHAIN (joining chain of multimeric IgA and IgM)
- FKBP11 (FKBP prolyl isomerase 11)
- B4GALT5 (beta-1,4-galactosyltransferase 5)
- SDC2 (syndecan 2)
- NID1 (nidogen 1)
- ZNF512B (zinc finger protein 512B)
- PCOLCE (procollagen C-endopeptidase enhancer)
- CKAP2 (cytoskeleton associated protein 2)
- CHEK1 (checkpoint kinase 1)
- DPYD (dihydropyrimidine dehydrogenase)
- CDK1 (cyclin dependent kinase 1)
- DEK (DEK proto-oncogene)
- LAMB1 (laminin subunit beta 1)
- IFI16 (interferon gamma inducible protein 16)
- ALDH1A3 (aldehyde dehydrogenase 1 family member A3)
- ALCAM (activated leukocyte cell adhesion molecule)
- CCT3 (chaperonin containing TCP1 subunit 3)
- MAFF (MAF bZIP transcription factor F)
- RGCC (regulator of cell cycle)
- DKK1 (dickkopf Wnt signaling pathway inhibitor 1)
- NT5E (5'-nucleotidase ecto)
- MAGEA3 (MAGE family member A3)
- PRNP (prion protein (Kanno blood group))
- SPATS2L (spermatogenesis associated serine rich 2 like)
- KPNB1 (karyopherin subunit beta 1)
- MARCKS (myristoylated alanine rich protein kinase C substrate)
- HOXB2 (homeobox B2)
- RCN1 (reticulocalbin 1)
- UBE2C (ubiquitin conjugating enzyme E2 C)
- PLBD1 (phospholipase B domain containing 1)
- CDK2AP1 (cyclin dependent kinase 2 associated protein 1)
- APOBEC3B (apolipoprotein B mRNA editing enzyme catalytic subunit 3B)
- ADI1 (acireductone dioxygenase 1)
- GBE1 (1,4-alpha-glucan branching enzyme 1)
- MICALL1 (MICAL like 1)
- HOXA10 (homeobox A10)
- COL6A2 (collagen type VI alpha 2 chain)
- AKT1 (AKT serine/threonine kinase 1)
- KIF23 (kinesin family member 23)
- NREP (neuronal regeneration related protein)
- PLOD3 (procollagen-lysine,2-oxoglutarate 5-dioxygenase 3)
- ZMYND11 (zinc finger MYND-type containing 11)
- CTDSPL (CTD small phosphatase like)
- ZIC1 (Zic family zinc finger 1)
- TGFB1I1 (transforming growth factor beta 1 induced transcript 1)
- SORBS2 (sorbin and SH3 domain containing 2)
- COL6A1 (collagen type VI alpha 1 chain)
- CCNA2 (cyclin A2)
- SLC16A3 (solute carrier family 16 member 3)
- NUSAP1 (nucleolar and spindle associated protein 1)
- COL4A1 (collagen type IV alpha 1 chain)
- TACC3 (transforming acidic coiled-coil containing protein 3)
- ACTN1 (actinin alpha 1)
- HLA-DQB1 (major histocompatibility complex, class II, DQ beta 1)
- SYNCRIP (synaptotagmin binding cytoplasmic RNA interacting protein)
- DCTD (dCMP deaminase)
- KAT2B (lysine acetyltransferase 2B)
- PBK (PDZ binding kinase)
- HSPD1 (heat shock protein family D (Hsp60) member 1)
- SPATA20 (spermatogenesis associated 20)
- SPARC (secreted protein acidic and cysteine rich)
- GTSE1 (G2 and S-phase expressed 1)
- HLA-DQA1 (major histocompatibility complex, class II, DQ alpha 1)
- FOXM1 (forkhead box M1)
- CDC25A (cell division cycle 25A)
- ITGB5 (integrin subunit beta 5)
- MAGEA6 (MAGE family member A6)
- LGALS3BP (galectin 3 binding protein)
- COL9A3 (collagen type IX alpha 3 chain)
- ERBB3 (erb-b2 receptor tyrosine kinase 3)
- DIPK1A (divergent protein kinase domain 1A)
- VGLL4 (vestigial like family member 4)
- SMC4 (structural maintenance of chromosomes 4)
- TSPAN4 (tetraspanin 4)
- IGFBP2 (insulin like growth factor binding protein 2)
- MELK (maternal embryonic leucine zipper kinase)
- PRKCA (protein kinase C alpha)
- JADE2 (jade family PHD finger 2)
- IFITM3 (interferon induced transmembrane protein 3)
- TM4SF1 (transmembrane 4 L six family member 1)
- HDGFL3 (HDGF like 3)

Set: LJP008 A375 24H-belinostat-10
